Organism: Homo sapiens
Source: BioGRID ORCS
Library: CRISPRn (Spaan, 2018) (CRISPRn, knockout, Cas9)
Format: Pool, positive selection
Genes scored: 18611
Analysis: MaGeCK
Study: Tromp AT (2018), PMID 29736038

Hits (20):
- SLC35B2 (solute carrier family 35 member B2): MaGeCK Score 2.75e-50
- PTPRC (protein tyrosine phosphatase receptor type C): MaGeCK Score 6.83e-45
- C5AR1 (complement C5a receptor 1): MaGeCK Score 8.03e-42
- PAPSS1 (3'-phosphoadenosine 5'-phosphosulfate synthase 1): MaGeCK Score 7.96e-35
- TPST2 (tyrosylprotein sulfotransferase 2): MaGeCK Score 1.37e-28
- SGMS1 (sphingomyelin synthase 1): MaGeCK Score 1.11e-17
- CENPL (centromere protein L): MaGeCK Score 5.12e-05
- MAD2L1 (mitotic arrest deficient 2 like 1): MaGeCK Score 0.000171
- HAUS6 (HAUS augmin like complex subunit 6): MaGeCK Score 0.00018
- NOP58 (NOP58 ribonucleoprotein): MaGeCK Score 0.000272
- CDK7 (cyclin dependent kinase 7): MaGeCK Score 0.000384
- DARS1 (aspartyl-tRNA synthetase 1): MaGeCK Score 0.000549
- RPL7 (ribosomal protein L7): MaGeCK Score 0.000567
- ECT2 (epithelial cell transforming 2): MaGeCK Score 0.000752
- EEF1A1 (eukaryotic translation elongation factor 1 alpha 1): MaGeCK Score 0.000994
- SCFD1 (sec1 family domain containing 1): MaGeCK Score 0.00323
- BRIX1 (biogenesis of ribosomes BRX1): MaGeCK Score 0.00405
- B3GALNT2 (beta-1,3-N-acetylgalactosaminyltransferase 2): MaGeCK Score 0.00738
- PLK4 (polo like kinase 4): MaGeCK Score 0.00765
- PTP4A2 (protein tyrosine phosphatase 4A2): MaGeCK Score 0.00779

Screen: Increased resistance to toxin in U-937, PVL (Panton–Valentine leukocidin) 31.0 nM
KO of the hit gene confers increased resistance to the to the S. aureus leukocidin PVL
Cells: U-937 (Lymphoma Cell Line)
Setup: Toxin Exposure, 27 Days, PVL (Panton–Valentine leukocidin) 31.0 nM
Phenotype: response to toxin
